# BRD-A31204924_-666_MCF7_6.0_h_10.0_um

Organism: Homo sapiens
Source: Harmonizome dataset LINCS L1000 CMAP Signatures of Differentially Expressed Genes for Small Molecules
Set type: small molecule perturbation
Association: gene-small molecule associations by differential expression of gene following small molecule perturbation
Measurement: gene expression by L1000 assay

Increased expression (10):
ANPEP, MYBPC1, HNMT, RTN1, MKNK1, NIBAN1, 1060P11.3, DPP4, SMPDL3A, MUC5B

Decreased expression (5):
EPCAM, NREP, CD24, LMO2, WFDC2
